Gene set: CPC014 VCAP 6H-p8624-10.0
Species: Homo sapiens
Database: Enrichr library LINCS L1000 Chem Pert
Set type: genes differentially expressed after treatment with a drug or compound
Resource: https://clue.io/

Up-regulated or higher (71):
ACAD8, AGER, AKIRIN2-AS1, AKR1A1, ALG12, ALOX5AP, APMAP, ARHGAP19, ARHGAP22, ATP2B1, ATXN2L, BEX4, C11orf71, CAPN10, CCDC59, CCL17, CCND2, CIZ1, CLEC16A, CLTA, COPS7B, COPS8, CRTAP, DECR2, DKK3,
DSTNP2, DYRK2, EPS8L1, ESR1, FAM149B1, HACL2, HIC2, HTR5A, IBTK, ID4, ITPR1, KBTBD11, KCNJ3, KDM4A, KLHL20, LRP3, MAP2K2, MEIS3P1, MSX1, MT1G, MTMR7, NBR1, NCR3, NEU2, NPHP1,
NPHP4, NPM1, NPY, NR0B1, NR3C1, NR3C2, NRXN2, PIGF, PRCP, PTMA, PTPN21, PTPRC, PURA, STUM, TCF12, TM4SF1, TNRC6B, TOX4, WFDC8, WSB1, XBP1

Down-regulated or lower (112):
ACTB EGFR PSME2 RECK BAD ATRN SGCB LHX1 CAPNS1 DDX3X SLC25A14 CENPN CNOT4 PTPRK MYL9 GUCY1A1 HADHB KLHL21 CCNC ADAMTS7 ANXA11 YJU2 FOXG1 SFN CRYGC
CTSD ASB1 AKAP13 BCKDHB CPNE1 SACK1E HFE CYLD NPEPL1 GPR161 JMJD6 PLCB3 ABCF1 C2CD2 DKC1 COPS8 CLCN7 DBN1 GATA3 BABAM2 GPR25 HRH4 AGK ATP2A3 DFFA
CD84 ATP8B4 ADAM2 SMNDC1 CENPC TRAPPC6A STAT5B CCDC33 CROCC ZC2HC1C TIMM17B COL9A2 ANKRD36BP2 AMIGO2 HAND2 PAK6 MAPKAPK2 ZNF586 CALM1 OXCT1 ICAM1 HESX1 NNT ZNF451 CREB1
ATXN7L1 FKBP4 CDV3 CD86 CES3 COPB2 NGRN CAMKK2 SCP2 CTNNA1 EML3 CASP3 DNAJC4 PARP1 H4C4 LRP10 ICAM3 ATP2C1 ASCC3 FBXO11 DEGS1 EIF5B CHD9 CAPRIN1 DDX19A
ETFA PSMD2 ARHGDIA CAPN1 LINC01565 CACYBP HLA-DMA RXYLT1 EED NPC1 AKR1C1 PLEKHM1
